Perturb_6459_KD_LKB1_SRP094725
Homo sapiens, Harmonizome dataset PerturbAtlas Signatures of Differentially Expressed Genes for Gene Perturbations

KD perturbation targeting LKB1 in glioblastoma cell T98 cell line (Study accession: SRP094725) (PerturbAtlas)

Set type: gene perturbation
Association: gene-gene perturbation associations by differential expression of gene A following perturbation of gene B
Measurement: gene expression by RNA-seq

Increased expression (100):
- CEND1 (cell cycle exit and neuronal differentiation 1)
- CHPF (chondroitin polymerizing factor)
- NUDT15 (nudix hydrolase 15)
- STEAP3 (STEAP3 metalloreductase)
- TOP1MT (DNA topoisomerase I mitochondrial)
- HIPK3 (homeodomain interacting protein kinase 3)
- SLC41A1 (solute carrier family 41 member 1)
- LSM14A (LSM14A mRNA processing body assembly factor)
- EMP2 (epithelial membrane protein 2)
- HS6ST1 (heparan sulfate 6-O-sulfotransferase 1)
- GDF15 (growth differentiation factor 15)
- ST3GAL5 (ST3 beta-galactoside alpha-2,3-sialyltransferase 5)
- RNF152 (ring finger protein 152)
- IL6ST (interleukin 6 cytokine family signal transducer)
- KRT4 (keratin 4)
- SLC4A8 (solute carrier family 4 member 8)
- PLXNA2 (plexin A2)
- MEN1 (menin 1)
- DISP2 (dispatched RND transporter family member 2)
- GDF11 (growth differentiation factor 11)
- SYP (synaptophysin)
- LOC728392
- ANO10 (anoctamin 10)
- THG1L (tRNA-histidine guanylyltransferase 1 like)
- NKAIN1 (sodium/potassium transporting ATPase interacting 1)
- SNRNP27 (small nuclear ribonucleoprotein U4/U6.U5 subunit 27)
- FAIM2 (Fas apoptotic inhibitory molecule 2)
- OSGIN2 (oxidative stress induced growth inhibitor family member 2)
- POLR3E (RNA polymerase III subunit E)
- RAB39B (RAB39B, member RAS oncogene family)
- SYNGR3 (synaptogyrin 3)
- TLN1 (talin 1)
- XYLT1 (xylosyltransferase 1)
- RBM38 (RNA binding motif protein 38)
- OLFML2A (olfactomedin like 2A)
- ISM1 (isthmin 1)
- ALCAM (activated leukocyte cell adhesion molecule)
- KIF5C (kinesin family member 5C)
- YWHAH (tyrosine 3-monooxygenase/tryptophan 5-monooxygenase activation protein eta)
- DNMT1 (DNA methyltransferase 1)
- PDE4B (phosphodiesterase 4B)
- MYEOV (myeloma overexpressed)
- RBM15B (RNA binding motif protein 15B)
- IQSEC1 (IQ motif and Sec7 domain ArfGEF 1)
- NT5DC2 (5'-nucleotidase domain containing 2)
- SAR1B (secretion associated Ras related GTPase 1B)
- CACNG4 (calcium voltage-gated channel auxiliary subunit gamma 4)
- SS18L1 (SS18L1 subunit of BAF chromatin remodeling complex)
- CSGALNACT1 (chondroitin sulfate N-acetylgalactosaminyltransferase 1)
- CNIH4 (cornichon family member 4)
- THY1 (Thy-1 cell surface antigen)
- TMEM115 (transmembrane protein 115)
- MOGS (mannosyl-oligosaccharide glucosidase)
- PDGFRL (platelet derived growth factor receptor like)
- ELAVL2 (ELAV like RNA binding protein 2)
- UCK1 (uridine-cytidine kinase 1)
- SEMA6B (semaphorin 6B)
- CPNE2 (copine 2)
- DUSP5 (dual specificity phosphatase 5)
- ADRA1D (adrenoceptor alpha 1D)
- MTPN (myotrophin)
- ZNF366 (zinc finger protein 366)
- ASPHD1 (aspartate beta-hydroxylase domain containing 1)
- SS18 (SS18 subunit of BAF chromatin remodeling complex)
- DHX40 (DEAH-box helicase 40)
- CHST15 (carbohydrate sulfotransferase 15)
- NID1 (nidogen 1)
- LMNB2 (lamin B2)
- SPOPL (speckle type BTB/POZ protein like)
- RTF1 (RTF1 homolog, Paf1/RNA polymerase II complex component)
- POGLUT2 (protein O-glucosyltransferase 2)
- VGF (VGF nerve growth factor inducible)
- ZCCHC3 (zinc finger CCHC-type containing 3)
- PANK3 (pantothenate kinase 3)
- PLPP4 (phospholipid phosphatase 4)
- NMNAT2 (nicotinamide nucleotide adenylyltransferase 2)
- TMEM145 (transmembrane protein 145)
- HPS6 (HPS6 biogenesis of lysosomal organelles complex 2 subunit 3)
- SCN1B (sodium voltage-gated channel beta subunit 1)
- ZDHHC20 (zDHHC palmitoyltransferase 20)
- TRIB2 (tribbles pseudokinase 2)
- DRD2 (dopamine receptor D2)
- SLC29A1 (solute carrier family 29 member 1 (Augustine blood group))
- CAMK2N1 (calcium/calmodulin dependent protein kinase II inhibitor 1)
- PIANP (PILR alpha associated neural protein)
- ZNF28 (zinc finger protein 28)
- ZDHHC22 (zDHHC palmitoyltransferase 22)
- RBM24 (RNA binding motif protein 24)
- RAB11FIP4 (RAB11 family interacting protein 4)
- RIT1 (Ras like without CAAX 1)
- BMERB1 (bMERB domain containing 1)
- C1QL1 (complement C1q like 1)
- RAB36 (RAB36, member RAS oncogene family)
- PGRMC2 (progesterone receptor membrane component 2)
- BRSK1 (BR serine/threonine kinase 1)
- CHRM2 (cholinergic receptor muscarinic 2)
- HERPUD2 (HERPUD family member 2)
- SATB2 (SATB homeobox 2)
- TRIM62 (tripartite motif containing 62)
- MAPK8IP2 (mitogen-activated protein kinase 8 interacting protein 2)

Decreased expression (72):
- LIPC (lipase C, hepatic type)
- CLDN12 (claudin 12)
- MAP2 (microtubule associated protein 2)
- VCL (vinculin)
- STK11 (serine/threonine kinase 11)
- KIF21A (kinesin family member 21A)
- SCCPDH (saccharopine dehydrogenase (putative))
- TTL (tubulin tyrosine ligase)
- RAB31 (RAB31, member RAS oncogene family)
- SCML2 (Scm polycomb group protein like 2)
- SGMS1 (sphingomyelin synthase 1)
- SPDL1 (spindle apparatus coiled-coil protein 1)
- SNAP23 (synaptosome associated protein 23)
- ESYT2 (extended synaptotagmin 2)
- PIP5K1A (phosphatidylinositol-4-phosphate 5-kinase type 1 alpha)
- POC1B (POC1 centriolar protein B)
- RASA2 (RAS p21 protein activator 2)
- FERMT2 (FERM domain containing kindlin 2)
- SMIM14 (small integral membrane protein 14)
- CYP4F3 (cytochrome P450 family 4 subfamily F member 3)
- ADAM17 (ADAM metallopeptidase domain 17)
- CARD6 (caspase recruitment domain family member 6)
- CCDC50 (coiled-coil domain containing 50)
- COL4A1 (collagen type IV alpha 1 chain)
- CYP1B1 (cytochrome P450 family 1 subfamily B member 1)
- GBE1 (1,4-alpha-glucan branching enzyme 1)
- TNIP3 (TNFAIP3 interacting protein 3)
- PTPRJ (protein tyrosine phosphatase receptor type J)
- SPRYD3 (SPRY domain containing 3)
- FBXO45 (F-box protein 45)
- RNF19B (ring finger protein 19B)
- UNKL (unk like zinc finger)
- SPART (spartin)
- DPYSL3 (dihydropyrimidinase like 3)
- CHIC1 (cysteine rich hydrophobic domain 1)
- METAP2 (methionyl aminopeptidase 2)
- GXYLT1 (glucoside xylosyltransferase 1)
- IL1RAP (interleukin 1 receptor accessory protein)
- HMMR (hyaluronan mediated motility receptor)
- NRG4 (neuregulin 4)
- FGD6 (FYVE, RhoGEF and PH domain containing 6)
- C3 (complement C3)
- CDPF1 (cysteine rich DPF motif domain containing 1)
- RTN3 (reticulon 3)
- TGFBR2 (transforming growth factor beta receptor 2)
- TMEM154 (transmembrane protein 154)
- TLR1 (toll like receptor 1)
- ZFP62 (ZFP62 zinc finger protein)
- ZSWIM4 (zinc finger SWIM-type containing 4)
- GEMIN2 (gem nuclear organelle associated protein 2)
- SRXN1 (sulfiredoxin 1)
- DERA (deoxyribose-phosphate aldolase)
- OPTN (optineurin)
- DENND11 (DENN domain containing 11)
- TAB3 (TGF-beta activated kinase 1 (MAP3K7) binding protein 3)
- RCHY1 (ring finger and CHY zinc finger domain containing 1)
- SPTA1 (spectrin alpha, erythrocytic 1)
- SLCO2B1 (solute carrier organic anion transporter family member 2B1)
- NDUFA8 (NADH:ubiquinone oxidoreductase subunit A8)
- CD22 (CD22 molecule)
- F2RL2 (coagulation factor II thrombin receptor like 2)
- KIAA0319 (KIAA0319)
- VPS36 (vacuolar protein sorting 36 homolog)
- NR1D2 (nuclear receptor subfamily 1 group D member 2)
- MARCHF8 (membrane associated ring-CH-type finger 8)
- PANX2 (pannexin 2)
- MYCBP (MYC binding protein)
- LMLN (leishmanolysin like peptidase)
- UBA6 (ubiquitin like modifier activating enzyme 6)
- STX18 (syntaxin 18)
- VTI1B (vesicle transport through interaction with t-SNAREs 1B)
- MTMR9 (myotubularin related protein 9)
